Organism: Homo sapiens
Source: Enrichr library LINCS L1000 Chem Pert
Set type: genes differentially expressed after treatment with a drug or compound
Resource: https://clue.io/

Up-regulated or higher (38):
ABHD5, ADRB3, AP1M2, APBA1, ATF1, ATP6V0E1, ATP6V1E1, CASP1, COX7C, CREB3L1, CTRB2, DHRS2, DIPK2B, DLEC1, DMWD, EPOR, ERG, FAM149B1, FN1, H2AC11, HADHB, HLF, HLTF, HNRNPH2, HNRNPH3,
HOMER2, ITGA2B, MCOLN1, MIS18A, PRB1, PTK2B, PTPRC, QTGAL, SLC14A2, SLC35F2, SMNDC1, TACC2, VAV3

Down-regulated or lower (30):
- ALG12 (ALG12 alpha-1,6-mannosyltransferase)
- CLCNKB (chloride voltage-gated channel Kb)
- LGR4 (leucine rich repeat containing G protein-coupled receptor 4)
- C2orf72 (chromosome 2 open reading frame 72)
- CCDC144A (coiled-coil domain containing 144A)
- ITGB5 (integrin subunit beta 5)
- CENPQ (centromere protein Q)
- ATP6V0E1 (ATPase H+ transporting V0 subunit e1)
- LGI2 (leucine rich repeat LGI family member 2)
- CHML (CHM like Rab escort protein)
- MAPKBP1 (mitogen-activated protein kinase binding protein 1)
- KLHDC8A (kelch domain containing 8A)
- CASP10 (caspase 10)
- EIF3G (eukaryotic translation initiation factor 3 subunit G)
- PDE4DIP (phosphodiesterase 4D interacting protein)
- CNOT7 (CCR4-NOT transcription complex subunit 7)
- CAD (carbamoyl-phosphate synthetase 2, aspartate transcarbamylase, and dihydroorotase)
- BAZ2A (bromodomain adjacent to zinc finger domain 2A)
- EPHB1 (EPH receptor B1)
- DHX38 (DEAH-box helicase 38)
- KRT84 (keratin 84)
- IKBKB (inhibitor of nuclear factor kappa B kinase subunit beta)
- CCNC (cyclin C)
- PGM5 (phosphoglucomutase 5)
- NRIP3 (nuclear receptor interacting protein 3)
- RBKS (ribokinase)
- ITGBL1 (integrin subunit beta like 1)
- LAPTM4A (lysosomal protein transmembrane 4 alpha)
- BAIAP3 (BAI1 associated protein 3)
- ARL3 (ARF like GTPase 3)

Gene list: CPC011 PC3 24H-glimepiride-10.0
